FZD2 knockdown 96h HA1E
Homo sapiens, Enrichr library L1000 Kinase and GPCR Perturbations

Set type: genes differentially expressed after knockdown, knockout, mutation or overexpression of the named gene
Resource: https://clue.io/

Up-regulated or higher (300):
GID4, CHODL, EPB41L4A, MAP3K20, GABRG3, PP14571, EIF5A2, NEUROG2, SLC1A6, HEXA-AS1, IL5RA, BCAS1, TSKS, TTLL5, SLC14A1, SLC45A2, IRGQ, ZFP2, SLC25A30, WDR55, APOC1, LOC729799, SATB1, LHX1, LINC00837,
ARK2N, HTN3, SLC30A10, LRCH3, CEP250, TSPOAP1, LOC100131298, H2BC10, ADAM2, IL22, ZMPSTE24, VAV3, MAST3, KCNK15, PECR, LOC51145, RPL39, ZNF41, MTNR1A, SPACA1, ABCC9, OBP2A, HCRTR1, TRBV10-2, CCDC87,
SLC6A2, VPS53, CEP63, CENPU, FANCG, LSR, C8orf44, AKIRIN2-AS1, NPY6RP, KIR2DL1, NUDT21, GAPDHS, MTMR6, VENTXP1, ITGAX, NKAIN1, GABRB2, SLC5A4, PRDM5, ZNF592, OR7E24, LAG3, TRPM8, MKRN7P, PREP,
DNASE2B, GARNL3, FOXD2, RPL31, RALGPS1, POLL, ATP13A2, MSH4, GPR22, RFPL1, PLXNA2, ADGRV1, DUSP22, LCOR, RPS18, PPIA, NSUN7, RBMXL2, CAPN5, CIITA, RAD52, LLPH, LPL, WNT2B, PIK3R2,
AATF, TMEM209, RSRC2, TULP2, NTRK1, B3GALT1, SLC5A7, LOC284244, BTN2A2, VIP, MCPH1, PPEF2, AMFR, DIAPH2, HCAR3, NSD3, NF1, H2AC13, LOC220077, AQP4, CDADC1, GPR135, RASA3, TRPC3, GREB1,
TPH1, PIDD1, LHCGR, LIG3, SVIL, ACOT7, SCGB1D1, SLC25A42, MUSK, PACRG, PSMD8, CEP164, DHTKD1, RIOK2, SLC6A20, METTL8, DDX23, LILRP2, MED6, PLXNB3, TNP2, ZFYVE26, NPR1, PSMG2, ST20,
MTMR7, LOC81691, OPRM1, PYY, EXOG, HOXB8, KISS1, IL1R2, ZNF821, KCNB2, PEX5L, SNTB2, ZNF778, IFNA21, MIP, TSSK1B, MAGOH, H2AC4, CDH9, CCNA2, CYP2A7P1, H1-2, PVT1, GPC5, RAB40AL,
RPS23, CTAGE1, NUMA1, CDC27, COX6A1, S100A4, TSPO2, OTOF, DHRS7, CRHR1, ADARB2, LOC100287483, AQP8, MCF2L2, RPL41, NOS1, KLF17P1, PRDM10, PRO2964, TACC1, KLHL24, GTF3C3, COL2A1, MEG3, RPL7,
DROSHA, CTIF, GINS1, FOXL1, ATF2, TMEM238L, KLHL11, MRS2, EIF2B5, DND1, CHRNA4, ST3GAL4, SMIM7, ABHD11, RPL7A, TBR1, STK10, ZNF407, NEUROD4, SMR3A, PTPN1, ARHGAP28, CCNA1, CTAGE11P, TEX12,
PABPC3, OR12D2, RPS6, L3MBTL1, XYLB, COQ8A, LZTS1, ULK2, PURG, ANKZF1, ZNF549, FKRP, ENY2, CENPE, H2BC6, PBOV1, MBP, GUF1, LAS1L, VEGFD, RPS3A, LOC100507164, SOX30, CCDC33, GPR37L1,
DNAH2, ALDH1A1, KCNK13, KLHL12, GTSE1, CGA, B9D1, CRYBA1, ID2B, SULT1C2, ZNF287, ZNF174, PEX11B, APOO, RPL13A, TPT1, NOX3, SLC4A5, PRPSAP1, PCDHA2, MAGEC3, CGREF1, PRKD1, CCAR2, HRH4,
NMUR1, PTGS2, CHRNB4, MTERF3, EDRF1, BRCA1, KCNC1, SLC67A1-AS, ARHGAP26, SLC43A1, FOXB1, SEZ6L, GRIP1, TBC1D8, B9D2, AGFG2, ATXN3L, OR2H1, TNNI3K, OR2B6, CCL23, GAPDH, ROBO4, NFKB2, LY9

Down-regulated or lower (300):
AAAS, ABCB11, ACADL, ACTR8, ACVR2A, ADGRE3, ADGRL1, AIMP2, AKR1A1, AMPD2, ARHGEF1, B4GALT2, BBLN, BCAS3, BCL11B, BCR, BEAN1, BECN1, BYSL, C1orf116, C1orf21, C3orf18, CA10, CASKIN2, CAVIN3,
CCDC28B, CD1C, CD40LG, CD44, CD99, CDC20, CDH15, CHM, CHRD, CKAP4, CLBA1, CLEC16A, CLEC4M, CLSTN1, CPEB3, CRK, CSTF1, CSTF2T, CTH, CYB5R3, DBN1, DCAKD, DDAH1, DDT, DDX5,
DENND2A, DENND6B, DERL1, DHCR7, DHX40, DKK2, DNASE2, DNM1, DPP3, E2F6, EBF2, ECE2, ECM2, EGOT, ENOX2, EPB41L3, ERAP1, ERBB2, ERG, EVI5, EXT1, FAIM2, FAM114A2, FAM131B, FARSA,
FCGRT, FCN2, FHL1, FLAD1, FLJ11710, FLT3LG, FRS3, FSTL3, FUBP1, GALT, GBF1, GCDH, GDPD5, GNAT1, GORASP1, GOSR2, GP9, GPR107, GPR32, GRB7, GRIP2, GRK1, GTF2B, GUCY1A2, GZMH,
HDC, HELZ, HLA-F, HMGCR, HOXA7, HPGD, HRC, IDE, IDI1, IGF1, IGF2BP3, IHH, IL17RC, IPPK, IRS2, ITGA4, ITGB3, KCNA3, KCNC2, KDSR, KIAA0319L, KIF25-AS1, KRT75, KRT85, LBR,
LEPROTL1, LGALS2, LGI2, LIG4, LOC100128640, LOC282997, LOC728855, LOC79999, LPAR3, LPAR4, LRRC8E, LTA4H, LTBP3, MAGEH1, MARCO, MBL1P, MCAT, MFAP3, MFGE8, MIA3, MIR22HG, MIR9-1HG, MKS1, MLC1, MLL4,
MPC1, MRPL33, MRPS14, MRPS18B, MRPS18C, MSL3, MSMO1, MSR1, MTF1, MUS81, MYH6, MYL12A, MYL6, MYO7A, MYT1, NAA80, NAGLU, NAP1L3, NECAP2, NINL, NME1, NOP16, NR3C1, NUMB, NUP160,
NUP50, NVL, ONECUT1, ORMDL2, PATZ1, PCBP2, PCYT1A, PDCD11, PDE6D, PDS5B, PES1, PHLDB1, PIAS1, PIGL, PIM1, PKN1, PLEKHA8P1, PLEKHM1, PLSCR3, PMEPA1, POGK, POLR1E, POU5F1B, PPAN, PPIC,
PPP1R12A, PPP1R2, PPP2R3A, PPWD1, PRELP, PRSS1, PRX, PSD3, PSMA1, PSMA5, PSMD6, PSPN, RADX, RAF1, RAP2B, RAPSN, RASAL2, RBMS2, RBMX, RCL1, RCN3, RGS6, RND2, RPN1, RRAS,
S1PR2, SCN1B, SDC1, SEMA5A, SFT2D2, SLC18A2, SLC20A2, SLC25A15, SLC30A5, SLC35B1, SLC35C1, SLC36A1, SLC37A4, SLC39A14, SLCO2B1, SNN, SPCS3, SPIDR, SSH1, SSTR5, SSUH2, STS, SULT4A1, SURF2, SUSD5,
SV2A, SV2B, SYT1, TAAR5, TAGLN2, TBC1D22B, TBCC, TBXAS1, TFAM, TFIP11, TGFA, TJAP1, TMCO1, TMEM121, TMEM165, TNFAIP1, TNFRSF13B, TOE1, TRAF3IP2, TRAV8-3, TRIB3, TSC22D2, TSNAX, TTC13, TTC23,
TTC31, USP19, VGLL3, VPS28, WAS, WASF1, WASHC3, WDR73, YBX3, YIPF3, YPEL1, ZAP70, ZBED4, ZBTB39, ZBTB44, ZKSCAN3, ZKSCAN4, ZNF185, ZNF24, ZNF395, ZNF467, ZNF593, ZNF688, ZNF75D, ZYX
